# AZD-7648_SHP-77

Organism: Homo sapiens
Source: Harmonizome dataset Tahoe Therapeutics Tahoe 100M Perturbation Atlas
Set type: drug perturbation
Association: gene-drug perturbation associations by differential expression of gene following drug perturbation
Measurement: gene expression by RNA-seq

AZD-7648 perturbation in SHP-77 cell line (Tahoe Therapeutics)

Increased expression (100):
- INHBA (inhibin subunit beta A)
- NR3C1 (nuclear receptor subfamily 3 group C member 1)
- SNAP25 (synaptosome associated protein 25)
- SGIP1 (SH3GL interacting endocytic adaptor 1)
- SMOC1 (SPARC related modular calcium binding 1)
- MYH9 (myosin heavy chain 9)
- ASPH (aspartate beta-hydroxylase)
- FNDC3A (fibronectin type III domain containing 3A)
- HSP90AB1 (heat shock protein 90 alpha family class B member 1)
- ZFHX3 (zinc finger homeobox 3)
- IFI6 (interferon alpha inducible protein 6)
- PLOD2 (procollagen-lysine,2-oxoglutarate 5-dioxygenase 2)
- HSP90AA1 (heat shock protein 90 alpha family class A member 1)
- STAT1 (signal transducer and activator of transcription 1)
- HIVEP2 (HIVEP zinc finger 2)
- MCL1 (MCL1 apoptosis regulator, BCL2 family member)
- IGFBP2 (insulin like growth factor binding protein 2)
- ADAR (adenosine deaminase RNA specific)
- HSPA8 (heat shock protein family A (Hsp70) member 8)
- SCG2 (secretogranin II)
- ASCL1 (achaete-scute family bHLH transcription factor 1)
- RPS12 (ribosomal protein S12)
- FTL (ferritin light chain)
- TOX (thymocyte selection associated high mobility group box)
- DST (dystonin)
- EIF2AK2 (eukaryotic translation initiation factor 2 alpha kinase 2)
- HUWE1 (HECT, UBA and WWE domain containing E3 ubiquitin protein ligase 1)
- RACK1 (receptor for activated C kinase 1)
- ERRFI1 (ERBB receptor feedback inhibitor 1)
- KTN1 (kinectin 1)
- TPM3 (tropomyosin 3)
- CHGB (chromogranin B)
- RPS3 (ribosomal protein S3)
- EEF1G (eukaryotic translation elongation factor 1 gamma)
- SIK2 (salt inducible kinase 2)
- FAT1 (FAT atypical cadherin 1)
- ANKRD36C (ankyrin repeat domain 36C)
- BNIP3L (BCL2 interacting protein 3 like)
- SPTBN1 (spectrin beta, non-erythrocytic 1)
- TRIM9 (tripartite motif containing 9)
- EIF4G3 (eukaryotic translation initiation factor 4 gamma 3)
- BRD2 (bromodomain containing 2)
- EGFR (epidermal growth factor receptor)
- RPS8 (ribosomal protein S8)
- NBEA (neurobeachin)
- SETX (senataxin)
- RPL37 (ribosomal protein L37)
- RALYL (RALY RNA binding protein like)
- AHR (aryl hydrocarbon receptor)
- NRXN1 (neurexin 1)
- LIMCH1 (LIM and calponin homology domains 1)
- EP400 (E1A binding protein p400)
- NFIB (nuclear factor I B)
- PDE4D (phosphodiesterase 4D)
- MDGA2 (MAM domain containing glycosylphosphatidylinositol anchor 2)
- IVNS1ABP (influenza virus NS1A binding protein)
- TNFRSF21 (TNF receptor superfamily member 21)
- XRCC5 (X-ray repair cross complementing 5)
- MT2A (metallothionein 2A)
- RPS21 (ribosomal protein S21)
- CALR (calreticulin)
- TRIP12 (thyroid hormone receptor interactor 12)
- HNRNPC (heterogeneous nuclear ribonucleoprotein C)
- GOLGB1 (golgin B1)
- APLP2 (amyloid beta precursor like protein 2)
- IRS2 (insulin receptor substrate 2)
- VCL (vinculin)
- RPS2 (ribosomal protein S2)
- BDP1 (BDP1 general transcription factor IIIB subunit)
- RPL37A (ribosomal protein L37a)
- RPL14 (ribosomal protein L14)
- EXT1 (exostosin glycosyltransferase 1)
- SUPT16H (SPT16 homolog, facilitates chromatin remodeling subunit)
- DCBLD2 (discoidin, CUB and LCCL domain containing 2)
- ELMO1 (engulfment and cell motility 1)
- EIF3A (eukaryotic translation initiation factor 3 subunit A)
- YBX1 (Y-box binding protein 1)
- FERMT2 (FERM domain containing kindlin 2)
- DGKD (diacylglycerol kinase delta)
- HOMER1 (homer scaffold protein 1)
- TOM1L2 (target of myb1 like 2 membrane trafficking protein)
- PTPN11 (protein tyrosine phosphatase non-receptor type 11)
- ARFGEF1 (ARF guanine nucleotide exchange factor 1)
- NPM1 (nucleophosmin 1)
- SLC38A2 (solute carrier family 38 member 2)
- CD55 (CD55 molecule (Cromer blood group))
- ST18 (ST18 C2H2C-type zinc finger transcription factor)
- GRM8 (glutamate metabotropic receptor 8)
- TOX3 (TOX high mobility group box family member 3)
- MX2 (MX dynamin like GTPase 2)
- PRKAA2 (protein kinase AMP-activated catalytic subunit alpha 2)
- AATF (apoptosis antagonizing transcription factor)
- PRKD1 (protein kinase D1)
- SET (SET nuclear proto-oncogene)
- EPHA4 (EPH receptor A4)
- LOC112694756 (uncharaterized LOC112694756)
- SMAD9 (SMAD family member 9)
- SP100 (SP100 nuclear body protein)
- PARP14 (poly(ADP-ribose) polymerase family member 14)
- HYOU1 (hypoxia up-regulated 1)

Decreased expression (100):
- CALCA (calcitonin related polypeptide alpha)
- CACNA1D (calcium voltage-gated channel subunit alpha1 D)
- NALF1 (NALCN channel auxiliary factor 1)
- FGF14 (fibroblast growth factor 14)
- KCNB2 (potassium voltage-gated channel subfamily B member 2)
- GRIK1 (glutamate ionotropic receptor kainate type subunit 1)
- PITPNM2 (phosphatidylinositol transfer protein membrane associated 2)
- TOP2A (DNA topoisomerase II alpha)
- PDE4B (phosphodiesterase 4B)
- ADGRL2 (adhesion G protein-coupled receptor L2)
- TENM1 (teneurin transmembrane protein 1)
- NKAIN2 (sodium/potassium transporting ATPase interacting 2)
- KCND2 (potassium voltage-gated channel subfamily D member 2)
- PTMA (prothymosin alpha)
- PEG10 (paternally expressed 10)
- NRG1 (neuregulin 1)
- SLC35F4 (solute carrier family 35 member F4)
- DTNA (dystrobrevin alpha)
- BCL2 (BCL2 apoptosis regulator)
- GPC5 (glypican 5)
- SINHCAF (SIN3-HDAC complex associated factor)
- RIMS2 (regulating synaptic membrane exocytosis 2)
- ARB2A (ARB2 cotranscriptional regulator A)
- MIS18BP1 (MIS18 binding protein 1)
- ESRRG (estrogen related receptor gamma)
- ROBO1 (roundabout guidance receptor 1)
- ZBTB7C (zinc finger and BTB domain containing 7C)
- MMP26 (matrix metallopeptidase 26)
- COL22A1 (collagen type XXII alpha 1 chain)
- CENPF (centromere protein F)
- RERE (arginine-glutamic acid dipeptide repeats)
- CHD7 (chromodomain helicase DNA binding protein 7)
- NCAM1 (neural cell adhesion molecule 1)
- IGF1R (insulin like growth factor 1 receptor)
- MKI67 (marker of proliferation Ki-67)
- CACNA1A (calcium voltage-gated channel subunit alpha1 A)
- NUCKS1 (nuclear casein kinase and cyclin dependent kinase substrate 1)
- G2E3 (G2/M-phase specific E3 ubiquitin protein ligase)
- DNAH5 (dynein axonemal heavy chain 5)
- ACTG1 (actin gamma 1)
- PCCA (propionyl-CoA carboxylase subunit alpha)
- ZBTB20 (zinc finger and BTB domain containing 20)
- NCOR1 (nuclear receptor corepressor 1)
- IGFBP5 (insulin like growth factor binding protein 5)
- TMSB4X (thymosin beta 4 X-linked)
- TAF1D (TATA-box binding protein associated factor, RNA polymerase I subunit D)
- CADM1 (cell adhesion molecule 1)
- PCSK1 (proprotein convertase subtilisin/kexin type 1)
- PACS1 (phosphofurin acidic cluster sorting protein 1)
- HNRNPU (heterogeneous nuclear ribonucleoprotein U)
- GPC6 (glypican 6)
- RORA (RAR related orphan receptor A)
- MSI2 (musashi RNA binding protein 2)
- PSD3 (pleckstrin and Sec7 domain containing 3)
- ZNF609 (zinc finger protein 609)
- GPHN (gephyrin)
- WDR45B (WD repeat domain 45B)
- TUBB4B (tubulin beta 4B class IVb)
- SMC4 (structural maintenance of chromosomes 4)
- ASPM (assembly factor for spindle microtubules)
- ASIC2 (acid sensing ion channel subunit 2)
- TRIO (trio Rho guanine nucleotide exchange factor)
- RPTOR (regulatory associated protein of MTOR complex 1)
- HSPA5 (heat shock protein family A (Hsp70) member 5)
- RAD21 (RAD21 cohesin complex component)
- S100A9 (S100 calcium binding protein A9)
- ASH1L (ASH1 like histone lysine methyltransferase)
- NDRG1 (N-myc downstream regulated 1)
- SERGEF (secretion regulating guanine nucleotide exchange factor)
- STC1 (stanniocalcin 1)
- IGF2 (insulin like growth factor 2)
- EIF4A1 (eukaryotic translation initiation factor 4A1)
- KCTD8 (potassium channel tetramerization domain containing 8)
- ITPR2 (inositol 1,4,5-trisphosphate receptor type 2)
- ZEB1 (zinc finger E-box binding homeobox 1)
- CACNA2D1 (calcium voltage-gated channel auxiliary subunit alpha2delta 1)
- ECT2 (epithelial cell transforming 2)
- GRIK5 (glutamate ionotropic receptor kainate type subunit 5)
- TNRC6B (trinucleotide repeat containing adaptor 6B)
- GNAS (GNAS complex locus)
- MARCHF6 (membrane associated ring-CH-type finger 6)
- TSHZ2 (teashirt zinc finger homeobox 2)
- RPS25 (ribosomal protein S25)
- AKT3 (AKT serine/threonine kinase 3)
- AURKA (aurora kinase A)
- ERBB4 (erb-b2 receptor tyrosine kinase 4)
- CHCHD2 (coiled-coil-helix-coiled-coil-helix domain containing 2)
- DIAPH3 (diaphanous related formin 3)
- TPK1 (thiamin pyrophosphokinase 1)
- PTCHD4 (patched domain containing 4)
- PARD3 (par-3 family cell polarity regulator)
- CPE (carboxypeptidase E)
- FRY (FRY microtubule binding protein)
- PEX5L (peroxisomal biogenesis factor 5 like)
- KNL1 (kinetochore scaffold 1)
- SRPK2 (SRSF protein kinase 2)
- EMSY (EMSY transcriptional repressor, BRCA2 interacting)
- RHOBTB3 (Rho related BTB domain containing 3)
- TNRC6C (trinucleotide repeat containing adaptor 6C)
- LCORL (ligand dependent nuclear receptor corepressor like)
